Organism: Homo sapiens
Source: Harmonizome dataset Tahoe Therapeutics Tahoe 100M Perturbation Atlas
Set type: drug perturbation
Association: gene-drug perturbation associations by differential expression of gene following drug perturbation
Measurement: gene expression by RNA-seq

Increased expression (100):
- PCLO (piccolo presynaptic cytomatrix protein)
- ANKRD33B (ankyrin repeat domain 33B)
- ZFP30 (ZFP30 zinc finger protein)
- DST (dystonin)
- PHIP (PHIP subunit of CUL4-Ring ligase complex)
- NFKBIA (NFKB inhibitor alpha)
- ZNF217 (zinc finger protein 217)
- HIVEP2 (HIVEP zinc finger 2)
- RBMS3 (RNA binding motif single stranded interacting protein 3)
- XPO1 (exportin 1)
- SNAPC1 (small nuclear RNA activating complex polypeptide 1)
- HDAC9 (histone deacetylase 9)
- ROBO1 (roundabout guidance receptor 1)
- BAZ1A (bromodomain adjacent to zinc finger domain 1A)
- UACA (uveal autoantigen with coiled-coil domains and ankyrin repeats)
- UTRN (utrophin)
- ZNF608 (zinc finger protein 608)
- RERE (arginine-glutamic acid dipeptide repeats)
- TEAD1 (TEA domain transcription factor 1)
- DSCAM (DS cell adhesion molecule)
- GLS2 (glutaminase 2)
- NFIB (nuclear factor I B)
- NHSL1 (NHS like 1)
- OGA (O-GlcNAcase)
- PRRC2C (proline rich coiled-coil 2C)
- ROCK2 (Rho associated coiled-coil containing protein kinase 2)
- CABLES1 (Cdk5 and Abl enzyme substrate 1)
- PDE4D (phosphodiesterase 4D)
- NSUN6 (NOP2/Sun RNA methyltransferase 6)
- ITPR2 (inositol 1,4,5-trisphosphate receptor type 2)
- SON (SON DNA and RNA binding protein)
- NIPBL (NIPBL cohesin loading factor)
- IGF2BP3 (insulin like growth factor 2 mRNA binding protein 3)
- BIRC3 (baculoviral IAP repeat containing 3)
- NFIA (nuclear factor I A)
- LRP12 (LDL receptor related protein 12)
- BNC2 (basonuclin zinc finger protein 2)
- LOC102724023 (glutamine amidotransferase class 1 domain containing 3B)
- GPHN (gephyrin)
- MDM2 (MDM2 proto-oncogene)
- NPAS3 (neuronal PAS domain protein 3)
- MEF2C (myocyte enhancer factor 2C)
- ANKRD12 (ankyrin repeat domain 12)
- HMGA2 (high mobility group AT-hook 2)
- TSC22D2 (TSC22 domain family member 2)
- PRKAG2 (protein kinase AMP-activated non-catalytic subunit gamma 2)
- ADGRG6 (adhesion G protein-coupled receptor G6)
- SKIL (SKI like proto-oncogene)
- SREK1 (splicing regulatory glutamic acid and lysine rich protein 1)
- TRIO (trio Rho guanine nucleotide exchange factor)
- PRKDC (protein kinase, DNA-activated, catalytic subunit)
- SPTAN1 (spectrin alpha, non-erythrocytic 1)
- USP34 (ubiquitin specific peptidase 34)
- CEP135 (centrosomal protein 135)
- PHF3 (PHD finger protein 3)
- NSD1 (nuclear receptor binding SET domain protein 1)
- DMXL2 (Dmx like 2)
- PRAG1 (PEAK1 related, kinase-activating pseudokinase 1)
- TRIP11 (thyroid hormone receptor interactor 11)
- KLF7 (KLF transcription factor 7)
- AKT3 (AKT serine/threonine kinase 3)
- PARD3B (par-3 family cell polarity regulator beta)
- UBN2 (ubinuclein 2)
- ARHGAP24 (Rho GTPase activating protein 24)
- SERBP1 (SERPINE1 mRNA binding protein 1)
- JMJD1C (jumonji domain containing 1C)
- HEY1 (hes related family bHLH transcription factor with YRPW motif 1)
- USH2A (usherin)
- ACIN1 (apoptotic chromatin condensation inducer 1)
- ZSWIM6 (zinc finger SWIM-type containing 6)
- HSPA4L (heat shock protein family A (Hsp70) member 4 like)
- RB1CC1 (RB1 inducible coiled-coil 1)
- FER (FER tyrosine kinase)
- TCF7L2 (transcription factor 7 like 2)
- ZNF638 (zinc finger protein 638)
- MED13 (mediator complex subunit 13)
- R3HDM2 (R3H domain containing 2)
- YAP1 (Yes1 associated transcriptional regulator)
- ERRFI1 (ERBB receptor feedback inhibitor 1)
- BPTF (bromodomain PHD finger transcription factor)
- KMT2E (lysine methyltransferase 2E (inactive))
- DNAH14 (dynein axonemal heavy chain 14)
- CELF2 (CUGBP Elav-like family member 2)
- RICTOR (RPTOR independent companion of MTOR complex 2)
- COL4A5 (collagen type IV alpha 5 chain)
- SLC44A5 (solute carrier family 44 member 5)
- PER1 (period circadian regulator 1)
- MGA (MAX dimerization protein MGA)
- DDX6 (DEAD-box helicase 6)
- EXT1 (exostosin glycosyltransferase 1)
- KMT2C (lysine methyltransferase 2C)
- PHC3 (polyhomeotic homolog 3)
- SQSTM1 (sequestosome 1)
- RREB1 (ras responsive element binding protein 1)
- PHACTR4 (phosphatase and actin regulator 4)
- SAMD4A (sterile alpha motif domain containing 4A)
- REST (RE1 silencing transcription factor)
- FCHSD2 (FCH and double SH3 domains 2)
- CHD7 (chromodomain helicase DNA binding protein 7)
- TAF3 (TATA-box binding protein associated factor 3)

Decreased expression (100):
HSPA5, GPC3, HSP90B1, COL11A1, VIM, TOP2A, CTNNA3, CTNNA2, ZFAND3, CDH6, IMMP2L, PCDH9, COL1A2, COL3A1, CENPE, GAPDH, PTMA, PEG10, CDH10, CALU, GARS1, ARL6IP1, GNAS, NTM, TMSB10,
ITGB1, CALR, STRN3, RPS16, ACTG1, PABPC1, BACH2, MRPS30, CENPF, KCTD16, TPT1, RAD21, HCN1, ADGRV1, MAP4, MT2A, SLC38A2, TARS1, CDH19, RPLP0, PDIA6, RPS8, PRELID2, CXADR, MDK,
RAI1, ERO1A, SLC38A1, SCD, YWHAB, KDM3A, SLIT2, CAMTA1, RFPL4B, SLC5A3, FST, RPS6KC1, YES1, HMGB2, RTN4, ARF1, KPNB1, PBX3, THBS1, RAB2A, TPX2, SCN9A, ARHGAP15, MED12L, TMSB4X,
COPB1, RAB1A, MKI67, ZNF385D, URI1, RPL12, ZMYND8, LOC112694756, RPL4, IARS1, QKI, GALNTL6, HS3ST5, RPS2, PCDH17, SGO2, HSP90AA1, HSP90AB1, NCOR2, ACBD3, RPL11, TUBB, RPLP1, SMG7, EIF1

Gene list: Homoharringtonine_NCI-H661
Homoharringtonine perturbation in NCI-H661 cell line (Tahoe Therapeutics)
